Set: MPP3
Species: Homo sapiens
Database: Harmonizome dataset LINCS L1000 CMAP CRISPR Knockout Consensus Signatures
Description: membrane protein, palmitoylated 3 (MAGUK p55 subfamily member 3). This gene product is a member of a family of membrane-associated proteins termed MAGUKs (membrane-associated guanylate kinase homologs). MAGUKs interact with the cytoskeleton and regulate cell proliferation, signaling pathways, and intracellular junctions. This protein contains a conserved sequence, called the SH3 (src homology 3) motif, found in several other proteins that associate with the cytoskeleton and are suspected to play important roles in signal transduction. Alternatively spliced transcript variants have been identified. One transcript variant is experimentally supported, but it doesn't encode a protein. [provided by RefSeq, Jul 2008] (NCBI Entrez Gene Database, 4356)
Link: https://ncbi.nlm.nih.gov/gene/4356
Set type: gene perturbation
Association: gene-gene associations by differential expression of gene A following perturbation of gene B
Measurement: gene expression by L1000 assay

Increased expression (249):
CHEK2, NTS, CD40, DNAJA3, RPS4Y1, CXCL12, DCXR, AKR7A2, TAL1, AQP1, RARRES1, DUOX2, IDO1, FGFR3, PTK2, ID1, PBX1, HBB, OLFM4, SLC6A8, IL15, NTRK2, CXCL9, CXCL10, ALDH1A1,
BIRC5, KIF20A, TFF1, CSRP3, GBP1, LYZ, KCNJ16, CLU, PUF60, DLGAP5, XK, AMD1, FCGBP, CXCL11, OIP5, CLCN3, DPYSL3, CCNA2, DEFA5, ERLIN2, HMBS, FBL, BUB1, H2AX, RPS5,
FABP6, FABP7, PADI2, PRKD3, MAGEA3, QKI, EPAS1, OGFOD3, SUB1, KIF1B, GCA, REG3A, GZMB, SLC15A2, TLE4, ADCY3, RTN1, PCSK1, SLC4A4, ADGRE1, NUP37, PSRC1, ACE2, PRIM1, ADAMDEC1,
ERAP2, TRMT5, HILPDA, DMD, CPE, CA2, CASP10, ELOVL6, EIF1AY, CCNB1, TCN1, KIF4A, ASH2L, AKAP7, TMEM38B, IRAK3, CXCL6, CDC20, NCAPD3, PTGER4, KCNJ2, TKTL1, NLRP2, CLCA1, ASF1B,
SLC22A4, PIP5K1B, SYNGR3, ABCC4, PARP16, GNAQ, ZFP36L2, PTPRZ1, CCNF, ORC1, SELL, ZMYM3, RNASEH2A, IMPDH2, GINS1, OCRL, MYBPC1, LEPR, MNDA, ABHD10, PTTG1, OLFM1, TFEC, PRC1, DIRAS3,
AKR7A3, TK1, HBD, MDFIC, LTA4H, FOXM1, COQ2, FGL2, AK4, NUP85, GIPC2, GPD1L, GIMAP4, DPYD, HMMR, SLC17A3, RNASE2, AUNIP, ARNT2, CKS1B, CST3, MCM5, GRIA2, HYOU1, CPQ,
IL33, SULT1B1, PRUNE2, FCER1A, PLAGL1, APOO, SLC2A5, LY75, FRY, CBX7, GSTA1, SNUPN, COMMD10, IKBKE, RANBP1, CSE1L, DEFA6, CDCA4, TMT1A, LGALS13, TCEA1, PSIP1, RAD54B, PIP4K2B, SAMSN1,
PARPBP, PELI2, BCL2L14, NCAPG2, SI, SLC25A15, SNX11, CCNB2, CENPX, NDFIP1, HHEX, SLC16A1, HAUS4, HADHA, THYN1, NES, PLSCR1, SLC4A1, NANOG, GATM, BCL11A, PRR15L, VBP1, CPVL, CYFIP1,
NRGN, NEIL3, ADD3, HAUS7, H1-0, MYBL1, CXCL5, NEK2, RBM38, UNC13B, CADM1, NCKIPSD, JAM2, SPC25, GMDS, GIMAP6, BCKDHA, RUVBL1, TOR3A, PDZK1IP1, UGT2A3, LTF, FEZ1, AGTR1, DYRK4,
KIF11, PLPBP, TSPAN8, CDH3, CDC42EP4, IGSF6, GAP43, CSGALNACT1, ATP8B4, FOXE1, AKR1B10, PIGN, EXTL2, CHI3L2, AHSP, ALDOC, CD48, SNRPA, CDT1, KIF15, FOCAD, CEACAM5, KIF18A, POLE2

Decreased expression (248):
HSPA1A, NVL, GADD45A, DSP, CCN2, PEG10, PERP, DEGS1, FN1, INHBA, PLK2, TIMP3, MGLL, AKR1C2, XIC, KLF6, MYO1B, EMP1, CEL, COL1A1, TFPI2, CD9, AMDHD2, SERPINB2, AEBP1,
SERPINA5, MIR22HG, S100A2, CTSZ, WASL, HMOX1, SLC38A1, GNAS, PKD1P1, KRT14, CTSA, TACSTD2, AMOTL2, APOD, ANKRD11, COL6A3, STK26, PIEZO2, LRRFIP1, CTSD, S100A11, THBS4, LEF1, THBS1, ASS1,
SIX1, RGCC, CDKN1A, ECM1, POLR2D, CXCL8, HTRA1, DYNLL1, IER5, IPO13, PLAAT3, NPIPA1, H2BC12, IFI27, BTG1, ZNF281, SERPINB8, ABCG1, MMP1, CSRP2, SMAD7, HLA-DQA1, BRD2, IFI6, SNAI2,
MX1, PMAIP1, GOLGA8A, SERPINF1, QPRT, MMP11, SLC2A6, PPP4R3A, AMIGO2, KLHL24, AKAP9, COL6A1, SLIT2, DNAJA1, RAMP1, AKR1C1, GLOD4, NUAK1, BIK, MYC, COL16A1, DUSP10, PDLIM1, ACTA2, PTK2B,
INAVA, USP47, YBX3, SOX4, PRSS23, EIF6, MBL2, GPRC5A, SQSTM1, RRAGC, CITED2, KMT5B, ZMAT3, CRABP2, ADGRF5, BAG2, LAMB1, CYP4B1, MVP, CST1, WDR26, CHIC2, UCP2, ANKRD12, USP7,
JMJD1C, SLC16A6, NEAT1, SYNE3, WSB1, COL4A2, ISG15, CCL20, KRT17, AGAP1, LAMB3, DKK1, PNN, TOX3, HSPH1, POSTN, COL4A1, BRD4, INPP4B, DAAM1, ARHGAP29, OPN3, IGF2R, NAV2, MLLT11,
THBS2, EZR, KRT23, NFKBIA, CA12, LAMP5, SLPI, SH3BGRL3, SWAP70, PALLD, SERINC5, GPNMB, KIF5B, CAPN2, DNAJB2, SCUBE2, TBC1D8, STK38, IFRD1, PCOLCE, RALA, RPS27L, HSPB1, POLR2J, GSR,
MDM2, ESF1, CDH11, MICAL1, GSN, DUSP5, PRSS8, IL1B, ZKSCAN1, NUTF2, FHL2, H2BC5, POU2AF1, GRK2, CST6, COL6A2, BPHL, MLPH, ALDH1A3, AK1, GULP1, ZNF91, CCL13, TMEM45A, CTSV,
CNIH4, MPDZ, PRNP, TRIB2, ENC1, AKIRIN1, MAFG, NPEPL1, SLC20A1, NBPF10, TXN, EIF2S3, FAM110B, RTN4, TUBB2A, PPP1R14B, EGR1, IRS1, CYFIP2, GEM, NPIPB3, MPC2, PILRB, FGL1, ENAH,
ATP1B1, MYO6, GP1BB, TM4SF1, TGFBR2, RGS16, TNFRSF12A, SERPINE1, LUC7L, CDV3, SERTAD2, MZB1, LDHA, GLRX, MCOLN1, SPON2, IGF1R, CXCL1, DOHH, SEMA3C, PPFIBP1, CALD1, CHKA
